# Belumosudil (mesylate)_BT-474

Organism: Homo sapiens
Source: Harmonizome dataset Tahoe Therapeutics Tahoe 100M Perturbation Atlas
Set type: drug perturbation
Association: gene-drug perturbation associations by differential expression of gene following drug perturbation
Measurement: gene expression by RNA-seq

Belumosudil (mesylate) perturbation in BT-474 cell line (Tahoe Therapeutics)

Increased expression (100):
INTS6 UBC HSP90AB1 HSP90AA1 VCP ALCAM STXBP4 GRB10 ZSWIM6 PLSCR2 NFKBIA SCFD1 NFKB1 ABTB2 PPP6R3 TNFAIP3 TPM3 FAM219A GOLGB1 ATXN1 GBE1 SET SQSTM1 ANKRD11 ANKHD1
UNC13B HIVEP2 FHIP1A ANKRD17 NPM1 MBNL2 HSP90B1 HUWE1 PNN SRRM2 ARID4B TBC1D8 ZNF638 TENM2 MAP7 SUPT6H SOD2 UQCC1 ZHX2 RABGEF1 CLEC2D DUSP16 USP9X SHANK2 ITCH
DNAJC3 PGM3 CNOT1 MYO10 EIF4G1 KRT86 TTC17 TRIO EIF4G2 DYNC1H1 PACS1 FNDC3A CENPF MBD4 ARIH1 HOMER1 PTPRK DCAF6 CLIC4 SNX14 ATF6 CREB5 AKAP9 MED13 LARP1B
LUC7L3 PPP1R15A AGO3 VPS13C JAK1 UMAD1 BCAS3 UBAP2 ZNF292 KIF16B RTN3 LEMD3 AGO2 SNX13 WEE1 FRYL HEATR5A RLF NDUFAF6 USO1 MBOAT1 NCOR2 PCM1 GPATCH2L RB1CC1

Decreased expression (100):
- RPL23 (ribosomal protein L23)
- RPL19 (ribosomal protein L19)
- ZMYND8 (zinc finger MYND-type containing 8)
- GAPDH (glyceraldehyde-3-phosphate dehydrogenase)
- RPL35A (ribosomal protein L35a)
- TMSB10 (thymosin beta 10)
- YWHAB (tyrosine 3-monooxygenase/tryptophan 5-monooxygenase activation protein beta)
- PTMA (prothymosin alpha)
- LASP1 (LIM and SH3 protein 1)
- TPT1 (tumor protein, translationally-controlled 1)
- CCND1 (cyclin D1)
- TMSB4X (thymosin beta 4 X-linked)
- SCD (stearoyl-CoA desaturase)
- MYL12B (myosin light chain 12B)
- ACTG1 (actin gamma 1)
- ASPH (aspartate beta-hydroxylase)
- RPL12 (ribosomal protein L12)
- CDK12 (cyclin dependent kinase 12)
- MYL12A (myosin light chain 12A)
- SLC38A1 (solute carrier family 38 member 1)
- CLTC (clathrin heavy chain)
- YWHAZ (tyrosine 3-monooxygenase/tryptophan 5-monooxygenase activation protein zeta)
- RARRES1 (retinoic acid receptor responder 1)
- RPS24 (ribosomal protein S24)
- S100A9 (S100 calcium binding protein A9)
- OSMR (oncostatin M receptor)
- FTH1 (ferritin heavy chain 1)
- RPL34 (ribosomal protein L34)
- CALM1 (calmodulin 1)
- PGK1 (phosphoglycerate kinase 1)
- HLA-C (major histocompatibility complex, class I, C)
- WSB1 (WD repeat and SOCS box containing 1)
- B2M (beta-2-microglobulin)
- MT2A (metallothionein 2A)
- KRT8 (keratin 8)
- RPS19 (ribosomal protein S19)
- PSMD3 (proteasome 26S subunit, non-ATPase 3)
- GNAS (GNAS complex locus)
- HLA-B (major histocompatibility complex, class I, B)
- KRT19 (keratin 19)
- IFI6 (interferon alpha inducible protein 6)
- STAT1 (signal transducer and activator of transcription 1)
- LOC112694756 (uncharaterized LOC112694756)
- ACACA (acetyl-CoA carboxylase alpha)
- DDX5 (DEAD-box helicase 5)
- RPL9 (ribosomal protein L9)
- BZW1 (basic leucine zipper and W2 domains 1)
- NAMPT (nicotinamide phosphoribosyltransferase)
- ZNFX1 (zinc finger NFX1-type containing 1)
- ITGA3 (integrin subunit alpha 3)
- NUCKS1 (nuclear casein kinase and cyclin dependent kinase substrate 1)
- CDH15 (cadherin 15)
- PARP14 (poly(ADP-ribose) polymerase family member 14)
- IGFBP5 (insulin like growth factor binding protein 5)
- RPLP1 (ribosomal protein lateral stalk subunit P1)
- TMEM123 (transmembrane protein 123)
- S100A6 (S100 calcium binding protein A6)
- MDK (midkine)
- PSMB3 (proteasome 20S subunit beta 3)
- RPL26 (ribosomal protein L26)
- CBX3 (chromobox 3)
- LMNA (lamin A/C)
- KRT18 (keratin 18)
- ERO1A (endoplasmic reticulum oxidoreductase 1 alpha)
- ACSS2 (acyl-CoA synthetase short chain family member 2)
- RPL27A (ribosomal protein L27a)
- ANXA2 (annexin A2)
- KRT7 (keratin 7)
- CEACAM6 (CEA cell adhesion molecule 6)
- RPL35 (ribosomal protein L35)
- S100A8 (S100 calcium binding protein A8)
- RPL11 (ribosomal protein L11)
- IFIH1 (interferon induced with helicase C domain 1)
- CD55 (CD55 molecule (Cromer blood group))
- S100A14 (S100 calcium binding protein A14)
- ITGB1 (integrin subunit beta 1)
- RPL30 (ribosomal protein L30)
- RPL31 (ribosomal protein L31)
- RRBP1 (ribosome binding protein 1)
- PLSCR1 (phospholipid scramblase 1)
- UQCRB (ubiquinol-cytochrome c reductase binding protein)
- CALM2 (calmodulin 2)
- FTL (ferritin light chain)
- RPS21 (ribosomal protein S21)
- PITPNC1 (phosphatidylinositol transfer protein cytoplasmic 1)
- CHCHD2 (coiled-coil-helix-coiled-coil-helix domain containing 2)
- PFDN4 (prefoldin subunit 4)
- RPL32 (ribosomal protein L32)
- RPL37 (ribosomal protein L37)
- TUBB (tubulin beta class I)
- TRPC4AP (transient receptor potential cation channel subfamily C member 4 associated protein)
- TXNRD1 (thioredoxin reductase 1)
- RPL8 (ribosomal protein L8)
- GPRC5A (G protein-coupled receptor class C group 5 member A)
- CD63 (CD63 molecule)
- MDM2 (MDM2 proto-oncogene)
- RPLP0 (ribosomal protein lateral stalk subunit P0)
- RPL17-C18orf32 (RPL17-C18orf32 readthrough)
- MIEN1 (migration and invasion enhancer 1)
- TPI1 (triosephosphate isomerase 1)
